Organism: Homo sapiens
Source: Enrichr library LINCS L1000 Chem Pert
Set type: genes differentially expressed after treatment with a drug or compound
Resource: https://clue.io/

Up-regulated or higher (26):
APAF1, ATP8B2, B4GALT4, C2orf68, CASP1, CAV1, CD84, CDC14B, CELA2B, CELF2, DNAI2, GNAS, GYG2, HEATR1, IL12A, IL6ST, ITGA2B, KCNA10, LAMB4, NOX4, OLFML2B, P4HTM, PHGDH, RASA3, SLCO5A1,
STUM

Down-regulated or lower (56):
EPB41L1, TFDP1, MFNG, NPRL2, CHIC2, XK, PCM1, COQ8A, ELAVL1, EHD3, RHOV, PRR15L, DBH, CEP57, ASCL3, CD47, ACRV1, CAPZB, BEX4, SLC38A6, EFCAB11, H2BC8, CDK5RAP3, SSTR3, FAM149B1,
MTCL1, EPAS1, FEV, ATP6V1D, CUX2, H3C8, APPBP2, TCEA2, HGFAC, MISP, FST, CREBZF, COG7, CDK1, CALM1, FMO2, HTR2C, EIF1AX, WASHC3, ADAM23, SRPK3, AURKA, NUP93, AKR7A3, AKR1C1,
CPNE6, DDX3X, FCAR, TCERG1, COG4, TRIB1

Gene set: CPC008 HT29 6H-BRD-K58853583-10.0
